# BRD-K30488928

Organism: Homo sapiens
Source: Harmonizome dataset LINCS L1000 CMAP Chemical Perturbation Consensus Signatures
Set type: small molecule perturbation
Association: gene-small molecule associations by differential expression of gene following small molecule perturbation
Measurement: gene expression by L1000 assay

Increased expression (329):
LRAT, HMBOX1, EPRS1, GPR75, IL3, EPHA7, UBE4A, SLAMF1, BTF3, GABRG3, RPN2, IMPG1, LRPAP1, BLTP3B, SKAP1, MBD1, HSD17B4, ZNF81, CNTN6, CDC14A, RSF1, TAS2R7, IL4, CMKLR2, IL2,
FAM168A, GNRH1, FRMPD1, STAMBPL1, PTTG1IP, PABPC3, NOD2, IKZF3, GP2, PTPN11, KLF8, ARF1, USH2A, MAP4K1, BTBD18, PIP, QPCTL, DRICH1, ITPR2, GCM1, ZNF334, SAP30L-AS1, NPHP1, GADD45A, SMIM14,
RPS2, MBTD1, RPL4, GABRR1, ADAR, BTC, RBM39, LPO, NTRK1, SLC38A1, SKIC3, CSNK2A1, PDE6B, H2BC5, MYH15, ACOXL, SMPDL3B, AP2B1, CST2, POU2F1, ATP2A2, PIEZO2, ACACA, AFAP1, TNFSF11,
UXT, CRTC3, C22orf46P, RBMY2FP, ZNF682, TOMM20, NACA, YTHDC2, ERAP1, ADCY7, PPT2, SPAG9, EZH1, FKBP11, ELOVL5, NUCB2, SPTAN1, RBCK1, HDGF, CSNK2A2, TRPC5, VENTXP1, MGAT5, TAP1, NKTR,
NR4A2, SGCG, ROR1, DST, RUNX1T1, RPLP0, RAPGEF2, ACADL, SMR3A, CYSLTR1, NFATC1, MAGEA4, PDCD4, LUC7L3, SCN11A, DOCK9, ARSD, COBL, TCEA1, CCNA1, PPME1, SERINC3, CBX1, LGI1, HNRNPA2B1,
SCN7A, AVIL, GRB10, ZNF41, KANSL1L, TACR3, DCHS1, PBOV1, REC8, CSE1L, TRIM22, CCT3, AGMAT, ANOS1, SGMS1, TNFRSF10B, SFSWAP, IL9, HTATSF1, IL20RA, TAPBP, SEC31A, SH3TC2, ZMYND8, CD19,
GPX5, LINC00588, ZNF257, MORC1, DPP4, H2BC14, IRX5, TNK1, MFNG, PGGHG, SCAMP3, ZNF674, HNRNPA1, KIF13B, ADAMTS20, NAA16, TRIM26, MAN2A1, SERPINB9, DOCK10, MS4A2, SPTLC3, SLC39A8, DLX4, SEC23B,
NCAPD2, CORIN, TMED10, NBR1, PDE12, GCM2, SPAG6, BPESC1, PRKX, BTNL2, ASAP3, ZNF157, PTPN14, PRR4, EIF4G2, UPF2, CDK2, CST5, MYO3A, MCCC2, WNT3, TRAPPC2, NPAS3, HLA-B, FOXD3,
SIGLEC6, HLA-C, KIF2C, KLKB1, FNDC3A, SNX29P2, SH3BP4, GRIK1, ABCB11, HBS1L, PSG3, HACD2, HNRNPR, WDR1, PABPC1, EMILIN2, SEMA4A, TMEM212, AATF, EXOSC1, ATXN3L, HCRTR1, LPAR3, MON1B, DESI1,
GOLGA2P5, ATP6V0A4, XCR1, ZNF407, GRIK4, TADA2A, BTAF1, MAGI1, ZNF335, UBA52, GRK4, PIGT, MAGIX, USP53, EOGT, CEP295, ERBIN, KCNMB3, ST6GAL1, TAF4B, SAGE1, RAB9BP1, EIF5B, KLF15, PRSS1,
SEL1L3, SCTR, ESRRG, SLC25A42, RCVRN, SEL1L, LAG3, ATP7A, HELZ, RSAD1, SEC14L1P1, HERC4, SLC9A7, POGK, PRDX1, SLC43A3, SF3B1, STAU1, KNL1, PRRC2C, RAD21L1, MBTPS1, NONO, MSX2, SLC4A10,
CYB5R3, IQGAP1, DYM, CCDC198, SPOCK2, HTATIP2, KIAA0040, MMP27, PAM, GALR1, MYO7B, BICRAL, GARNL3, DHCR24, PDE6C, ASXL1, SCN10A, PIGG, NSUN6, KCNH6, ADGB, AKAP6, APAF1, STATH, NARS1,
NIN, NEK9, TAC1, NECTIN1, JPT2, PTPRZ1, AMACR, PITRM1, ADIPOR2, HOXC13, KRTAP9-9, ANKRD36, TRPM2, AGBL3, SCD, CNR1, FAM120A, WWC3, MATN3, PPP2R2B, LINC01278, EDRF1, PRB3, LAS1L, ENTPD6,
WNK1, SGPL1, UBE2A, MMP24

Decreased expression (259):
RPS21, RPS15A, MSRA, SLC25A11, LYRM9, RPS3A, RHOB, CXCL3, BMP8A, FCGRT, NEURL1, GRM1, PHYHIP, GABRA1, G0S2, MMP12, STOML1, PARD6A, CAND1, GSTM4, ATP5MF, FOLR2, PTRH2, PPIC, MMP9,
TOP2A, VPS9D1, DEFA5, XPNPEP2, PGM5, MRPL40, FAM162A, S100A13, SNN, NTAN1, PKIG, RNASEL, GABRD, CASP5, OLFM4, ZER1, SUB1, CCDC85B, MAGEH1, ATP5MJ, DPY19L1P1, CCR1, SNAPC1, WTAP, DYNLRB1,
ITGAE, SNCB, AMD1, NFE2L2, USP14, CD209, ADGRG3, COPS7A, IFT27, ATP5PO, HOXD9, BMX, CAMK1, PSMB6, C3AR1, COXFA4, NFU1, TMEM106C, RNASE1, RNF170, PLCH2, HSD17B11, C5AR1, UEVLD, EIF2S1,
MYOM2, RPA3, SEC23A, RPS15, KATNBL1, LGMN, ISLR, MMP8, IL1B, COX17, KCNJ6, PLBD1, CLCA1, GYPB, ATP2B3, ATP5F1E, RENBP, SLC8A2, GPRC5D, MZT2A, STX8, COA3, FPR3, BCL2A1, CPED1,
LY96, SLC5A2, C1orf54, CDHR2, CDK1, NADK, BSN, NDUFB11, PCSK1N, PGCKA1, PDE9A, DEFA4, LSM7, HDAC2, TUBA8, SNCAIP, DYRK4, ARF5, ICOSLG, TMEM106B, IGSF6, KRT10, ADAT1, IER3, SNRPF,
S100A12, TRAPPC3, MS4A5, RRM2, MAX, SLC12A3, IFNAR1, SMARCE1, RUSF1, H1-10, SCAMP5, BPI, ZNF226, IFNB1, S100G, RAB31, RNF208, CEACAM8, EMC9, RPS6, CAMK2N1, ZWINT, CBY1, SNX2, RASGRP2,
GASK1B, POLR1F, CXCL8, CCDC15, AP1AR, PPCS, PTPRO, UQCR11, AKIRIN1, ICA1, ARL2BP, NSUN3, RNF138, EMILIN1, CEBPD, MME, PTH1R, AGAP2, NR0B1, TMEM11, CMTM6, CA4, FPR1, VDAC3, ACP5,
PPP2R3C, FPR2, RFC4, RGL1, FILIP1L, FAM153A, FPGS, RPS13, SREK1IP1, COL1A2, NLRP3, ABHD11, AAK1, SIGLEC7, A2M, GPR137, RNF122, MKS1, YIPF2, AAGAB, LRRN2, NXPH3, IGFBP5, GPD1, TMEM151B,
SECTM1, RAB11FIP3, PARP16, CCL20, CEP43, DHDDS, BTBD8, IREB2, PLTP, NDUFAB1, DPY19L2P2, CYRIA, RPA2, SIGLEC5, MECR, PIAS2, TRAPPC6A, RALGDS, C11orf21, HSPB6, CIRBP, HSPB7, MLH3, ELK4, MR1,
NDUFC1, SLC25A40, DMXL2, MRTFB, CNTN1, RXYLT1, ATF5, SLC25A37, NDN, ALDOB, MRPS11, RFC2, PLEKHO1, COMMD4, CAPZA2, ZNF552, SURF1, AQP2, HPF1, PRRX1, ATP6V1D, ARL4A, NEUROD6, IL4R, RAD51B,
SPTB, CADPS2, TREML2, DEXI, FOLR3, MSL1, ETV1, NR2F1, TIPRL
